LJP006 MCF10A 24H-AS-605240-10
Homo sapiens, Enrichr library LINCS L1000 Chem Pert

Set type: genes differentially expressed after treatment with a drug or compound
Resource: https://clue.io/

Up-regulated or higher (199):
ABLIM1, ACKR3, ADCY9, ADIRF, AHNAK, AHNAK2, AKR1C1, AKR1C2, ALDH2, ALDH3A1, ALDH3A2, ANXA4, AOPEP, ARL6IP5, ASS1, ATF3, ATP2B4, BLVRB, BTG1, C1R, C1RL, C1S, C3, CA12, CAPN1,
CBLB, CCNG2, CD24, CEACAM5, CEACAM6, CFB, CFD, CLU, COL1A1, CP, CRABP2, CRIP1, CRYAB, CSTA, CTSD, CYB5R1, CYFIP2, DCN, DDR1, DEPP1, DNAJB2, DSP, EFEMP1, EFNA1, ELF3,
EPS8L2, FBLN1, FKBP1B, FOLR1, FXYD3, GAA, GABARAPL1, GAS1, GLUL, GM2A, GPX3, GSE1, GSN, H2AC6, H2BC5, HBB, HCAR3, HILPDA, HMGN3, HMOX1, HSPB8, ID1, ID3, IFI27, IFI6,
IFITM1, IGFBP3, IL18, IL1B, IL1RN, IRF6, ISG15, ITGB4, JUP, KDM5B, KIF2C, KRT13, KRT15, KRT19, KRT4, KRT6A, KRT6B, KYNU, LBH, LCN2, LTBP1, LXN, LYPD3, MARCHF2, MEIS1,
MFAP5, MKRN1, MME, MMP7, MTSS1, MUC1, MVP, MXI1, MXRA5, NDRG1, NEBL, NFE2L1, NR3C1, NUPR1, NYNRIN, OPTN, ORAI3, OSR2, P4HTM, PAK6, PALLD, PAM, PBXIP1, PDCD4, PDGFD,
PDZK1IP1, PECR, PERP, PGGHG, PHACTR2, PI3, PIK3C2B, PIK3R3, PNRC1, PPL, PROS1, PRSS8, PTGES, PTGIS, PYCARD, RAB25, RABAC1, RABGAP1L, RARRES1, RASSF2, RETREG1, ROBO1, RPL31, S100A14, S100A4,
S100A7, S100A9, S100P, SAT1, SCGB1A1, SCNN1A, SEL1L3, SERPINB13, SERPINB3, SERPINF1, SH3BGRL, SH3YL1, SLC1A1, SLC2A1, SLC6A8, SLPI, SOD2, SPINT1, SPRR1B, STK26, STOM, STXBP2, SULF1, SYNE2, SYNPO,
TCEAL4, TM7SF2, TMEM59, TMOD1, TMPRSS4, TNFAIP2, TNS1, TP53I3, TPM1, TPM2, TRIM16, TRIM22, TRIM29, TSC22D3, TSPAN31, TTC9, VAMP8, VAT1, VAV3, VPS13B, WBP1L, WDTC1, WFDC2, YPEL5

Down-regulated or lower (188):
DTL, NCAPG2, H4C3, UPP1, CCNB2, SLC20A1, SERPINE2, LMNB1, ETV5, PRC1, AZGP1, ASPM, MKI67, MCM3, VRK1, ZWINT, SCML1, NEMP1, EGR1, CENPA, TYMS, TIPIN, MYBPC1, FANCI, UAP1,
PARP2, CCNA2, PLK1, DEPDC1, RFC4, PTPRN2, STMN1, KIF11, LSM5, PRIM1, MAD2L1, RFC2, SHCBP1, DUSP4, PSPH, EXO1, SOX9, MSH6, NAV3, CENPN, SKP2, ANO1, HMGA2, PDE4B, CDKN3,
IGF2BP3, SUV39H1, FOXM1, EGR3, MCM7, PBK, ANP32E, CCNF, DBF4, KIF4A, KIF18B, UBE2S, ATAD2, POLR1G, RACGAP1, EGR2, PCLAF, TSPAN4, KIF20A, RAD51AP1, CCN1, LIG1, PCNA, SPC25, CXCL1,
TFAM, CEP55, DCK, MCM4, FANCG, NRGN, GINS1, UBE2C, DONSON, RRM1, RNASEH2A, DDX39A, NCAPH, NETO2, NFIB, PHLDA1, CDCA3, SRM, RANBP1, TTK, ILF2, GTSE1, NEIL3, LBR, MCM2,
AURKA, EZH2, GAL, UBR7, RFC5, AREG, HMMR, CDC25A, TMEM158, BIRC5, NPY, APOBEC3B, SNAP25, DLGAP5, CENPU, FOSL1, AURKB, EXOSC9, POLR3G, STX1A, TOP2A, ASF1B, HJURP, CKS1B, NT5E,
PMAIP1, MCM6, TPX2, SMC4, DUSP2, SPRY2, NEK2, POLE2, SERPINA1, NUP85, MCM10, TNC, BUB1, RFC3, TRIP13, KIF14, GREB1, COTL1, DUSP6, HAT1, TDO2, PHLDA2, PSAT1, ETV1, IER3,
HMGA1, CDC20, H2AZ1, MELK, DDAH1, CCND1, BRCA1, ITGB5, TMEM97, SCGB2A2, TEX30, STEAP1, HBEGF, RRM2, TMPO, RHOBTB3, FEN1, SH2B3, LMNB2, MIS18A, CDC45, NDC80, CHEK2, GINS2, CDC6,
MCM5, HHEX, NPM3, NCAPG, CDCA8, NUSAP1, ELOVL2, TACC3, CSE1L, SPDL1, HMGB2, EIF4EBP1, CDK1
